CRCGN017_MCF10A.WT.HP_24H:D09
Homo sapiens, Harmonizome dataset Carcinogenome Chemical Perturbation Carcinogenicity Signatures

tretinoin 1.11 um perturbation at 24 h in MCF10A.WT.HP (Carcinogenome)

Set type: small molecule perturbation
Association: gene-small molecule perturbation associations by differential expression of gene following small molecule perturbation
Measurement: gene expression by L1000 assay

Increased expression (21):
HOXA5, MAPKAPK5, PTGS2, TCEA2, SSBP2, BAG3, ACAA1, TENT4A, EDNRB, FHL2, HBB, NRIP1, ELOVL6, SMAD3, IL13RA1, EIF4EBP1, CASK, TSPAN6, PLSCR1, CGRRF1, MGAT4A

Decreased expression (33):
DNM1L, YARS2, TLCD3A, PMM2, PHKA1, MSN, HS1BP3, ERGIC2, KRT14, WASHC4, NCAPD2, INTS13, USP5, S100A4, SDK2, TMEM186, CAPRIN2, PSORS1C2, OXA1L, DUSP14, RPS5, RESF1, TPPP, HSPA1A, DNTT,
TM9SF2, TKT, PLCB4, DMTN, RGS2, ENTPD2, CTSV, HPS4
